# NCKIPSD

Organism: Homo sapiens
Source: Harmonizome dataset LINCS L1000 CMAP CRISPR Knockout Consensus Signatures
Set type: gene perturbation
Association: gene-gene associations by differential expression of gene A following perturbation of gene B
Measurement: gene expression by L1000 assay

NCK interacting protein with SH3 domain. The protein encoded by this gene is localized exclusively in the cell nucleus. It plays a role in signal transduction, and may function in the maintenance of sarcomeres and in the assembly of myofibrils into sarcomeres. It also plays an important role in stress fiber formation. The gene is involved in therapy-related leukemia by a chromosomal translocation t(3;11)(p21;q23) that involves this gene and the myeloid/lymphoid leukemia gene. Alternative splicing results in multiple transcript variants of this gene. [provided by RefSeq, Jul 2013] (NCBI Entrez Gene Database, 51517)

Increased expression (249):
SSBP2, FIS1, DNAJA3, HSPA1A, SULT1C2, CCN3, MVP, SCD5, RTN2, COL15A1, HSPB8, ASS1, DSP, AMIGO2, CCL19, GOLGA8A, DDX21, EEF1A2, TIMM22, RND3, AHNAK2, ACADVL, ENPP2, TM4SF4, DST,
SCGB2A2, HSD17B2, DCN, SEMA3C, SNAI2, BASP1, CYP1B1, PLTP, EPB41L3, IL32, AKR1B10, MYBPC1, TGFBI, TWIST1, CTSA, CXCL13, LOX, ACTA1, RRS1, MAGEA3, KLHL41, PRAME, CTSK, LOXL1, PDE4DIP,
WSB1, PLEKHA5, NUPR1, OSR2, PLOD2, C1S, STAT6, PRSS23, GAPDH, CFH, RABAC1, ADAMTS5, PLXNA1, MYOT, TNNC2, ALDH7A1, ACTC1, CTSF, PCOLCE, H2BC12, F13A1, HSPG2, TUBB2A, IGF2BP3, HSPA4,
LAMB2, LUM, CXCL14, MGLL, RAMP1, PMP22, DUSP5, HMOX1, AHNAK, MITF, CD40, ASNS, FADS3, HOXC6, G0S2, SSX1, FBN1, P2RY14, WDR13, SERPING1, ZEB2, NEFH, CCNG2, GOLM1, FZD2,
AMDHD2, NEAT1, XIC, MYL2, AIM2, FHL2, TLE1, FNDC3B, NNMT, DMXL2, KRT17, MTCL1, FAM50A, GAREM1, ADIPOQ, ADH1B, ACSL1, SLC7A1, MYL1, SYNGR3, SLAMF1, SPON2, TMEM45A, HNMT, LGALS4,
FBN2, L1CAM, FOXD1, BTBD3, TTN, GCNT3, GSDMB, ABCC3, KRT16, FTH1, RPL10, COLEC12, AKAP12, CTSC, MFAP5, GBA1LP, TNNI2, EGR1, GPI, AKR1B1, SLC2A6, COL3A1, IER5, PLOD3, SST,
COQ8A, SIDT2, GNG11, CHGB, COL4A1, PLD3, FKBP11, TAF1D, ANXA5, TPM2, PLCB3, CDC37, IRS2, MYC, TIMP1, NRCAM, SFN, GPNMB, PRP4K, PTPRM, PDCD6, CLTB, ROBO1, LYPD3, DYNC1H1,
SPINK1, CST3, STX4, MEOX2, STK25, SCGB1D2, SGK1, OBSL1, MAPKAPK2, TNC, EGFL6, CSF2RB, RUFY3, RRP12, PRKCSH, TCIM, HLA-DRB1, MRPS12, RABEP2, C1R, NFATC3, CD36, COL4A2, TNNT1, RUFY2,
CEBPB, IGF2R, CKM, ITPR3, TFF2, CDIPT, PHLDA2, DNAJB2, JUNB, COL16A1, CSAD, PDCD5, ANXA10, DCLK1, CCL8, TRIO, MAEA, PSG5, TSPAN9, WDR45, CTSL, ZNF83, MT1G, ZBTB35, TRIB3,
RGS13, LAMA2, VPS16, KLF4, CLU, FMOD, GCN1, LAMB3, AGTR1, OPHN1, ABCG1, KLC1, SLN, CHAC1, ARL14, CD1C, UBXN1, LAMA4, TYMP, PFKM, MMP19, CCDC86, ZCCHC2, TNFRSF21

Decreased expression (250):
MAP7, SORL1, LTF, FAM107A, PROM1, FABP7, LCN2, NEBL, ACAT2, ATP6V1D, RPA3, MSMO1, IFITM1, MYB, PODXL, XPO7, ADD3, HS2ST1, HBB, MYO5C, CEACAM6, LAPTM5, CDH1, SLC39A8, SPOCK2,
PCP4, SC5D, RAPGEF5, ALCAM, PLPBP, PAK1, SSX2IP, BRCA1, S100A8, ZDHHC6, KCNJ15, CD9, PADI2, SCNN1A, POLE2, SEPTIN7, IDI1, CCND2, TAF9B, CD300A, FERMT1, JPT2, DCK, CXCL1, WFDC2,
MSLN, GFAP, BBOX1, ESD, CETN2, GLUL, F3, CCDC47, MGAM, EAPP, SLC15A2, PRPF4, ABHD10, PCYOX1, CCNE2, H2AZ2, TNFAIP3, DNTT, IFITM2, SH3YL1, BSPRY, CD200, SLC2A3, MUC4, LPAR6,
ARID4A, FGFR3, FOLR1, NUCKS1, SLC27A2, INSIG1, CLDN3, GPM6A, SV2A, COBL, GNAS, TAB2, EPCAM, ARHGDIB, SOX10, RDH11, GPM6B, NPTX2, NDNF, MAL, SCD, RAB25, PALS1, PLEKHB1, PTPRD,
VBP1, LGALS13, MAD2L1, GCA, TMEM38B, SLC5A6, FCGBP, CXADR, CCNA2, PARM1, IFITM3, SLC37A4, CEBPD, ABLIM1, COMMD8, G3BP1, ERH, DLGAP5, BPIFA1, CYP4B1, TOR1AIP1, TARP, NOX1, RARRES1, ITGAE,
HTRA1, ARL3, PRR5L, EXOC5, GINS2, NCBP1, HIP1, DHCR7, ASCL1, CASP2, SCG5, CASP10, GPD1L, SQLE, KRT13, PPP2R3C, NRGN, SKAP2, NUP50, ASH2L, STEAP1, ZDHHC4, EMP2, GEMIN2, COL4A6,
ATAD2, ERG28, GLB1, GGPS1, PRIM1, FTO, INAVA, CREB3L2, SUMO3, PPP1CB, RCAN1, HGSNAT, USP1, VDAC3, SLC14A1, FAR2, PCSK1N, MTARC1, COG7, TMOD3, ANXA3, EHF, CBFB, RBM47, KRT19,
NUDT21, CDH3, B3GNT2, SERINC5, CRIPT, ACP6, TMEM41B, GPHN, SFTPD, RPRD1A, KRT15, RIDA, BUB3, DSCC1, WWTR1, S100A12, OLFM4, RNASE6, CDC7, ESRP1, SCGB1A1, GLO1, IGSF1, RNF167, DHCR24,
HOXA5, SLC47A1, GSTO1, PER2, DHFR, PDE4D, IL10RB, SKP1, MAGT1, BARD1, CXCR4, FABP1, MALL, LYL1, GPC3, TSPAN6, HMGB3, DLD, CEP70, SPARCL1, ATP2C2, CRELD2, MBOAT2, CLEC5A, GALNT6,
SPC25, LZTFL1, RFC3, TTC19, MRPL39, XRCC5, TCFL5, CEMIP, ERLIN2, PRRG4, ATP10B, PLK1, CEACAM8, FBXW2, RPIA, ICAM2, PLSCR1, TENT5C, SHCBP1, L1TD1, ERI2, DUOX1, SPARC, CETN3, CORO1A

Link: https://ncbi.nlm.nih.gov/gene/51517
